Increased resistance to drug in PANC-1, Oxaliplatin 2.5 µM
Homo sapiens, BioGRID ORCS

Activation of the hit gene confers resistance to oxaliplatin in a PANC-1 cell background

Cells: PANC-1 (Pancreatic Cancer Cell Line)
Setup: Drug Exposure, 14 Days, Oxaliplatin 2.5 µM
Phenotype: response to chemicals
Library: SAM v1 (Zeomycin) (CRISPRa, activation, SAM (NLS-dCas9-VP64/MS2-p65-HSF1))
Format: Pool, positive selection
Genes scored: 23188
Analysis: Log2 Fold Change (L2FC)
Hit criterion: Score.2 (p-Value) < 0.01
Study: Ramaker RC (2021), PMID 34049503

Hits (2940):
EGLN3, MYRF, SP3, OGFRL1, HRNR, F11, IL12A, ZNF484, ESR2, CEP68, RPN2, SYT5, GXYLT1, PRSS50, DCUN1D2, SULT1C4, ANK2, MOSPD1, LINC02902, JMJD1C, ANKS3, FASTKD4, SMG6, ADAM21, GPR78,
OPA1, KDM4C, CDRT4, TMEM183BP, MSH6, GATA2, TUBA1A, TCF4, SPTA1, MIA, SPACA1, NOTCH1, CCDC126, CES4A, LONP1, CAST, PHYH, BRINP2, FCGR2B, HSPB6, OR4C45, PI4KA, ZNF790, CLCNKB, RAD21L1,
CHD4, VEGFA, C7orf25, UQCRC1, COQ5, FCRLA, TTC3, MAP2K1, ZC3HC1, DACT1, HBZ, YIPF6, PARVB, ZFP2, TRHR, BCKDK, HLA-DPA1, STK16, NOC4L, KHSRP, SUN1, ETV4, SDK2, RALYL, NLRC3,
NFKB2, ERV3-1, RASAL2, ZFAND5, HERPUD2, PEX5L, SERPINB6, SVIL, SPART, ORC4, ITGB1, AIMP1, ITPR3, ZNF248, TDRD5, FOXN4, CDH7, THEM6, HOXC12, SENP8, SNAI2, GPBAR1, CPSF7, CBFB, ATMIN,
ZPR1, CASS4, ILK, CHPF, HNF4G, PEX5, ZFP36L2, FAM107B, TMEM61, PFN4, SPIN2A, SLTM, MAGEA3, FOXO6, PRSS53, PALM3, TP53BP1, UTS2R, ZFHX3, SLFN12, TNIP3, TGFBRAP1, BCAS4, FKBP2, PHYHIPL,
CYB5B, TIFA, DENND5A, MTA3, ESR1, CCDC47, PCDH7, VTA1, PPP1R14D, UBE2J2, RPL27A, RTN3, AIM2, TCF15, GRHL1, TIMM13, GFY, FTSJ1, FBXO44, TUBA1C, DAB2IP, SERPINB3, TMC1, EIF4H, FBXO39,
HAS3, FAM25A, MAGEB17, AHCYL1, SRCAP-AS1, SHANK2, KIAA0930, AMPD1, ARHGEF3, HTT, KRT9, RNF2, SNAP29, UBB, AKAP12, DPP10, VASP, SMARCAD1, MRAS, PFDN5, TRAP1, NDUFB5, MMRN1, SOWAHA, CAMK2N2,
DDX53, ELOVL6, TMEM245, CD72, NFS1, LEUTX, TGS1, VPS54, BIRC3, PTX3, CCDC179, MARK3, SLC9A8, PPP4R1, SMURF1, MAP2K5, CRB1, ABI3BP, ELMO1, PRKAR1B, LOX, GPC2, FOSL2, TCHP, NLRC4,
NAA50, CENPE, SBK3, NUP210, MED12, ASTN2, ABCB1, OR1J2, PAFAH2, MROH9, ANLN, GHR, MYL12A, CFD, C1orf226, HLA-V, ZMAT4, ADIRF, ZBTB18, RLBP1, FOXP1, ELOA3P, GLI3, FLYWCH2, TRPV4,
IL16, ATF3, MANEA, FOXN1, RPL30, IFT27, TBC1D28, TRIO, ITGB2, MRGPRX3, MRRF, ITIH1, ONECUT2, TRIM50, DNAJB5, LYPLAL1, EIF1, S100A11, TMEM39A, VPS45, TXNL4A, REEP5, PTPRZ1, EAF2, ORAI1,
NOS1, ZNF594, RPS12, NSD3, DPP6, HRH1, SHQ1, CUL4A, GSTM1, GOLGB1, PACS2, NSUN4, TPRKB, SLC27A5, TXNDC2, SH2D4B, FAH, TMED10, ACP5, PRSS3, DNAH3, SLC6A2, GALM, WBP4, SLC16A8,
MYO7B, SNAPC5, FAM13B, SHLD1, CBX1, PPP1R1C, ROR1, MFSD6L, NQO1, SLC25A16, LDHD, BEND2, IRAG1, PRH1, LGALS3, TRIM6, P2RY14, ASPG, SCEL, GREM1, TSPAN14, ERP44, ATP10A, TMC5, PRKAG1,
FAM3D, RANGRF, C14orf39, PSD2, OPHN1, VLDLR, RBM17, UBN2, NFATC2, SHMT2, CLCN5, SERF1A, CHMP5, CADM3, STAM, RFPL2, ZNF436, UPP1, MPP2, PPM1M, SYP, FLOT2, C16orf78, ZC3H11C, HEATR5B,
HMGB4, PTBP2, CPNE2, CASC3, PRG3, JRKL, LYL1, C15orf32, BEX1, SEC11C, MCM4, RAB36, DTNBP1, ARFGEF1, PFKFB3, SAMD7, CEACAM8, GNAI2, RPL36, AP1G2, SMAD3, SPINK2, NCLN, ADCY7, TMEM65,
PRAMEF1, TUBA1B, OR10J3, C8orf58, RNF214, SP8, SPANXN1, PLXNB2, AKT1, DCD, PANK1, TBC1D10B, FBXO41, RRS1, NEDD9, GGN, FAM186B, CFAP61, CNTNAP3B, CCNC, ANPEP, RIF1, SLC4A8, TTC13, TGDS,
JAK1, MON1B, C8B, CFAP47, ERICH6B, STAT4, PCIF1, DTNB, F9, GATA4, IL15RA, OAZ2, RAB5C, MSANTD2, GALNT10, MANBAL, ARL6, PSD, GNA12, EIF4G2, TAS2R40, CTU1, PIGH, BCL7A, OMD,
EDDM3A, GPR63, SLC9B2, EIF1B, GDPD2, PPP1R16B, TMEM131, DOC2A, UBR3, RAD23A, PCDHGA3, MAPK8, RHOH, NRXN1, DOK4, KIF20A, RNASEL, TEX50, ZNF320, TMEM91, NDUFA8, TRIM5, GALR2, STK32A, SHBG,
CDK1, LIPT1, PDE4D, WDR44, PDIA3, RAB37, SNX33, ANKRD20A1, CDR2L, DPP3, TRIQK, DIPK2B, ZNF569, TIMM8B, PGAP2, ZNF276, CHD8, FANCE, PUS7, IP6K3, PTPRE, BTG1, PPP1R27, PIP, HFE,
CYB561A3, ABHD6, MOCS3, FBXO25, PHB2, PDE4C, IFI27L2, ZNHIT3, SLC35A3, PSTK, ACTR5, PGLYRP2, RASSF2, FAM167B, LURAP1, ABR, DEFB121, LRP1B, RABEPK, NPM3, UBE2E1, DCTN1, APOM, PAQR8, DUT,
SLC34A2, R3HCC1L, NCOA4, FRMD5, ESD, CACNG1, AKAP19, CRB3, NM_001282503, SNRPD2, ADRB3, LYAR, BRD3, NAA10, UBQLNL, URI1, NYNRIN, TTK, FOXP4, ZFP64, DUSP22, CREG2, TMEM150B, TNRC6B, RAB25,
RBMY1F, FIZ1, CBFA2T2, BMX, DHRS7B, RGN, MARS2, BRINP3, TTR, CRTAC1, GOLGA6L4, MYH10, FAM218A, ADGRF5, ZNF182, PNLIPRP1, SLC20A2, CDK16, ACAD11, MAPKBP1, MARCHF8, CLYBL, HS3ST4, SIK3, ZNF706,
RB1, OAF, DNMT3B, HSP90AA1, PIP5K1B, LEPR, OR51A4, HDAC2, DLL4, SLC44A3, TMEM221, SPNS3, DNAJA4, H4C16, SUV39H1, GABRA2, ANG, DCAF12L2, PLET1, DDT, SSTR4, MAP3K7CL, USP50, PDHA1, ZNF155,
QSOX1, CASP9, DYRK4, MYO1F, MXD4, EPC1, IL33R, MAST4, SLC7A4, FKBPL, SLC52A2, C1orf53, C4orf33, DTX3, ZBED11, HPN, ZNF396, LCE3C, LHX3, NKX6-3, RPLP2, PCNT, ACTR6, TNNI3K, TCTN1,
HOXA1, OPN3, ZZZ3, XRCC6, MEF2A, ARHGAP23, B3GNT6, PCGF6, THOC5, SPG11, NTN1, UGT1A7, KRTAP19-6, UBE2K, SMS, MAPKAPK2, PDHX, ETHE1, GLIS3, CSRNP3, IGFL4, SERINC2, OR51F2, THADA, KRTAP17-1,
CHL1, SYCE3, ADCY8, ERCC6, SFR1, PPP1R9A, LILRB1, ACD, SPOCD1, ESAM, GBP1, RAB8A, TOMM40, CCDC33, SSH2, SATB1, PAK1IP1, NACC1, MID1, PIK3C2G, RALGDS, SEC14L6, NTMT1, CSNK1D, DGKK,
ASB14, PTGER2, CRYGS, SGK1, ICOS, LMBRD1, VSIG2, IL36RN, SRSF11, APOA5, RRP1, FBXO28, ROCK2, RIMS1, ATG9A, BRD2, SPARCL1, KRTAP4-7, SPPL3, BRSK2, GABRA6, NTRK2, C9orf57, LINC02870, SELPLG,
MYRIP, CCSER2, TANC2, CUL9, DOK3, AP3B2, BHMT2, PRM2, SLC11A2, NEURL4, TMEM51, LCA5L, GAN, TTC7A, KIF16B, RPRD1B, TNXB, RIGI, PLD4, PDE3A, TTC27, AKAP1, UCP1, SLC12A5, EFCAB9,
CKAP2L, VAV2, P4HA1, POC1B, UPK1A, NRCAM, DDN, RGS12, GPATCH2, MRGPRX4, POLR2E, GPR180, ACOT7, FGFBP2, NR6A1, RAD17, IFNA16, ACSL3, SNRK, SMYD3, ICA1L, EMD, UBN1, CCDC88B, CLDN2,
MAST2, ZNF213, FBXO32, C6orf118, PPA2, GABBR1, OR10G2, CITED2, INAVA, HIGD1B, RECK, STYXL1, PRMT6, NYAP2, FEN1, IQSEC1, CUL4B, SYBU, KRTAP5-5, IRF5, PPIL1, SLC30A8, ACO2, DSEL, DNAJC30,
CPT1A, TNFRSF6B, VSIG8, C16orf89, MMADHC, SNAP23, LY6H, CST1, CYFIP1, DDX56, SNRPN, GSG1L, CTDSP2, FAM181A, UQCC2, ATG5, MPPED2, RAB4B, XIRP1, NDUFS1, ANK3, STON1-GTF2A1L, ZNF385B, WT1, MYORG,
SMARCD3, PPFIA1, SLC39A6, ZC3H7B, ACY1, SRSF10, RXRG, TEDC2, ZSWIM8, PAGE5, SLITRK4, CALHM4, MCF2, FAM3C, CCNJL, TSG101, FRMD3, LCE1B, EZH2, TECRL, PTGR2, MAP7, SKIL, DUSP26, CEMIP,
PSMB11, SCX, SMIM10L1, BARX1, TMA16, TBX6, FOXD4L4, ARL2BP, JMJD4, IL23R, NIPA1, KLRK1, CGB3, ITM2B, MBOAT2, ZFP69, KCTD4, WNT9B, COPS9, ZNF616, SERPINB7, TRPS1, PANX3, POMT2, NR2F2,
PRKCG, KCTD21, PCDHB14, HCRTR1, ETS1, MED9, P2RX1, UBE2G1, CYB5R3, FSIP2, KLF16, CABS1, PABPC1L2B, ZBTB20, PLA2G12B, LCE1E, PRSS1, LUC7L, PPP1R3B, DGKD, ZNF621, NEK6, QKI, FGF13, LILRB2,
PRELID2, ZNF582, SRF, KCNIP4, PAM16, AREG, C17orf100, SLC17A1, CYP4F11, PLEKHM3, NBEA, IDH3A, KCNJ5-AS1, CFAP410, CD8A, RPA1, GJC1, GRIN2A, NDUFAF8, CTSE, MTERF4, TMEM50A, FXR2, ADCYAP1R1, IGSF8,
DMTN, UCHL5, SLC7A10, MEGF9, CAGE1, ELANE, HMGN1, ANKRD42, EEF1G, SLC6A18, ERI1, OR4C6, GSTCD, COX14, GALC, PGS1, GFM2, SLC29A1, ABCG4, RELL1, CENPM, COMMD4, TMPPE, CHRAC1, C11orf40,
FOXI3, ITPRID1, EIF3D, ARHGAP36, ACAN, GNPAT, PPOX, FUT4, BYSL, CCDC68, SLC17A9, FARP2, NCKAP5L, FBXL6, MLIP, CTPS1, EFHD2, TRMT10C, MT1B, FOSL1, CHD1, DPF2, PLEKHO1, FCHO2, AGA,
PRPF38B, PRDM6, PRICKLE4, BRICD5, ZNF584, RNF182, DLK1, ATP8B4, NDE1, CELF3, EPHB6, FLRT1, VEGFB, PYGL, ECHDC3, LGMN, ANKRD50, MAD1L1, CYYR1, PTPN21, PSIP1, ACTL7A, ANKRD29, AQP5, NAT1,
PIGQ, NEIL1, C9orf72, CSGALNACT1, LINC01465, ELOF1, FTL, FLT3LG, RCAN1, OR8D4, MALSU1, C19orf47, LCE3A, NME2, ACSS1, ACADSB, TBX20, PLG, NKRF, CYP26A1, ATP6V1E1, RPL5, TARS1, LRRC52, COL4A6,
CDC50B, CMTR2, PLXND1, BZW1, ACSL1, ZNF793, UTS2, PHETA2, TOX3, ZNF219, TSC22D1, WRN, RAB2B, EBLN1, ADCY5, REEP1, IPO8, ADAR, CARD14, PEX16, LIMD2, HIGD1C, C4BPB, TAF1, MACC1,
C17orf78, XPC, RWDD4, EPB41L4A, PPIAL4G, MED19, PXYLP1, MCHR1, FLACC1, TMC2, NDUFS5, MYADML2, RMP24, DCX, CCDC121, ZDHHC5, KMO, PTPA, DTNA, INHBA, HOOK1, AGGF1, EIF2B4, GGACT, RRM2B,
ALS2CL, CNOT2, DMAP1, TTYH2, FOLR3, TMC6, SPTBN2, NKTR, CYP26B1, CLHC1, SERP2, SLC39A7, PRKAR1A, H2BC1, ANKRD54, PLBD2, PIBF1, SRP72, NELL2, KCNA1, SYN1, KATNBL1, CGB7, CACNA2D3, NOP56,
MRPL37, PEX10, RIPK1, RBM26, SLC4A5, MGST2, RMDN2, PDZD4, ELMO2, SEH1L, ATP11B, MAGEB1, MRPL30, H1-4, DDX47, PURA, THUMPD3, OR4D1, ZNF79, ZNF226, PGAM5, TCAF2, GMNC, MKNK2, TXNIP,
LRMDA, RIMS2, TNFSF10, BTBD2, POLR2C, EPO, PPP1R3F, GTPBP1, GSTO1, SH3BP2, ZNF175, PRKCSH, CCDC86, PIRT, CLCA1, SIN3A, RNF10, CCDC166, MACO1, RASSF1, ARPC4, TMEM120A, NARF, H2BC8, LMX1A,
SPEGNB, ZNF311, PIK3R1, ACYP2, GMEB2, ASB3, MMP20, MKLN1, OR2B2, GPATCH4, MEGF11, NAPA, TBX22, HGH1, ZNF329, ZNF41, ZRANB1, ZIC1, KMT2E, MAP3K2, SERPINB2, LRRC3B, GUCY2F, PLAU, DNAJB2,
ARHGEF9, CCNJ, TMCC1, ICMT, MRPS18B, MS4A6A, SMIM43, SLC25A48, UNC93A, CATSPERD, UBE2G2, FBXW10B, SYNPO, MAGT1, MASP2, INTS2, LYSET, ZNF207, LGALS7B, ZNF44, CCDC28B, SLC22A8, KRT81, CCDC57, PDE5A,
KL, ZAN, SUSD1, PABPC3, SEMA3B, KRT5, OR2T27, B3GALNT1, SH3BP5L, CSMD3, TRPC3, BLZF1, ACVR2B, DNM1, CXCL14, MS4A14, GABRB3, HEATR1, STK17B, PEX26, CTDSPL2, USP48, ASGR2, HLA-DOB, GLB1L,
TMEM102, CPLX2, NREP, AK3, ITFG2, LRRC20, TENM4, LSM5, ZNF275, FAM24B, PNPLA7, KLF1, HSD17B10, CERKL, TMEM225B, USO1, SRGAP1, GUSB, CNDP2, MYH2, SH2B1, GPR84, COL13A1, SCML4, WDR24,
TNNI3, RAPGEF3, KCTD15, TRPM6, SERPINC1, DCTPP1, RBL1, SLC9A9, TMEM100, SERF2, ZRANB3, OR5AS1, TAS2R43, TBX3, C1QTNF5, MPV17L2, SIRT7, MSL2, B4GALNT2, PDLIM1, MAGI1, SEPTIN9, AKR1B15, MUC13, KMT2C,
NBPF9, FGFBP1, WRAP73, KRTAP6-2, TMEM154, ZRSR2, P3H1, XRCC2, OR11H4, LTB4R, NR5A2, EMID1, PNMT, DENND2B, LLGL2, TARBP1, SAMD8, MEIS2, KCNK15, EXD2, AGPAT3, MAGED4, SCUBE3, E2F8, IFIT3,
GDF6, C2CD2, CXCL13, UTP20, UBASH3A, ZSCAN4, HYAL3, WDR31, AQP12B, PDXK, MIGA1, CST7, GSPT1, ANGPTL1, OR4D9, NTNG2, DMWD, DAND5, SYNPO2L, TM2D3, PCDH10, TMEM119, TSBP1, NM_001282323, PAMR1,
SMUG1, DPY19L1, CCDC93, ZSCAN32, SAT1, ELOVL7, EPPIN-WFDC6, IQCH, PSMA1, PSMD13, ZNF683, MEN1, MROH2B, SNED1, PEX12, SLC29A3, OR1L4, COL7A1, SLC46A2, BAMBI, HSPBAP1, RAB5B, UGT2B4, CAPS2, CFAP221,
TMEM178A, TUBB6, KRTAP4-11, BEND5, C3orf18, ABRAXAS2, SF3A2, PRKCZ, ITPR1, THOC6, MRPS14, AURKC, CT45A7, PSENEN, BSPRY, MARCHF1, GPR107, DBNDD1, CIB2, POPDC1, B3GNT3, LACC1, MPZL3, EIPR1, TTLL12,
PRAG1, SLC4A11, IMPG2, GET1, NDRG2, CYFIP2, ZNF485, VIPR2, IMP3, ANKRD17, OR10AD1, ZNF550, ACCSL, MTPAP, FILIP1L, DDIT4, NT5C3A, TCERG1L, DEFB103B, CIDEC, PKN3, SDC3, TM2D1, SLC43A2, PLAA,
CEP126, SDHC, SUGP2, PPM1J, GUK1, MICU1, VCX2, TMEM202, CABP2, GCLM, TLCD2, PITPNM1, MAP7D3, GNL1, ZNF667, HENMT1, KLF7, PSMB9, PPP1R1B, RCAN3, TSEN34, LSM11, TMEM234, DSP, UBAC1,
MPDU1, ACTR3, PTP4A3, OST4, BCL7C, ETNK2, ZNF549, EPS8, OBP2A, CHRNB2, RUBCN, KLHL12, ALDOB, EDC3, CSF2RB, OLR1, FOXP3, RBM23, TMPRSS11B, SMARCAL1, CD160, CABYR, RPS19, NPY5R, SLC24A5,
C22orf15, CDHR2, USP17L4, SETD7, TMEM167A, UQCRHL, SNRPA1, ACKR1, NXPE2, LCN8, CREM, MYLK, MAP3K5, EEF1AKMT2, LAMA4, CCDC149, RPS6KA5, ABCC3, TCF3, BOD1L2, TMPRSS4, HACD1, FBXO24, TEX22, PASK,
RIN2, KDELR3, BCAT1, SECISBP2, NPB, PLEKHJ1, ZFAND4, TMEM35A, SMC4, GALNT13-AS1, ERLIN2, KATNAL1, S100A16, HAP1, METTL18, SMIM22, PSG6, BDKRB1, ITPRIPL2, ATXN7L3B, DEFB130A, AP4S1, DCHS2, NLGN3, ASPDH,
SCRG1, KRABD5, ZHX3, SMU1, SEMA3G, OTUB2, CASP7, UGT2B10, ASNSD1, USP10, LBX2, PIH1D1, GORAB, BIRC5, SEPTIN12, CHEK1, RPS27, SFT2D3, C11orf58, DCT, AHNAK2, CALML3, OR2L5, MARCKS, JCAD,
CCDC112, ERAP1, C5, OAT, RICTOR, PROX2, TMPRSS6, DLG1, CHRNA2, NPRL3, UMOD, SLC5A10, SLC75A1, CHMP1B, TRIM49B, SNX10, TOP1MT, TMEM179, MRPS5, PCNA, BORA, CIDEB, SDHAF4, TRIOBP, VSIG1,
ELAVL3, CYB5D2, ZFAND3, MPHOSPH10P1, CCDC181, PEX2, SPATA31A1, CNGA1, COX6C, SLC24A1, RNF121, CYP2C19, SLC43A1, KCNMB3, SLC12A4, RPL13, TTI2, TRPC5OS, TRRAP, MRPL4, DNAJB11, TMEM121B, PPARA, KRTAP5-1, CCAR1,
PLEKHG6, H2BC4, AAGAB, ITGA5, ARHGAP33, GGA3, FGF4, GATD3, RHO, RUSF1, NTPCR, RNF38, CD24, BANP, SCAMP5, STBD1, CPE, ARL4A, ZC3H7A, TRAPPC3, UAP1, TLN1, ACTB, TLX3, INSC,
LRP10, ITM2C, IQCN, ANKRD13C, ZMYND11, MKRN1, BEGAIN, DCBLD1, ASCC3, AFM, ERG28, FSTL5, CASKIN2, FAM156B, MANEAL, ECHDC2, PTGDR2, MRPL15, JOSD1, LSMEM1, PISD, CLK4, NM_001007249, UPF3B, NOTCH2NLA,
ATG16L1, SNRPD3, PMVK, DPH1, IL10, CCDC77, RASA1, GRIN2C, CDH24, RPS27A, CA9, TRIM34, TMEM39B, KRTAP19-7, SGK2, MYCBP2, BAHCC1, DACH1, EML3, BARHL2, PIWIL2, LINC02210-CRHR1, SLC49A4, EPHX3, ETNK1,
MAEL, RNPC3-DT, SLC14A2, ZFYVE28, ATP8B3, SOX6, TPM3, EIF4E3, SOX18, DMC1, DPYSL2, TSGA10IP, CYP11B1, PAX6, NAXD, EML2, NDRG1, MFF, NPEPL1, GLB1L3, ERC1, ASIC1, OR1K1, GALP, CNIH3,
LTBP2, LLPH, IRX4, CDKN2AIP, CWF19L2, ANKZF1, WDR73, LYPD6, IFIH1, SLC41A1, PRAMEF19, ZMAT3, CCT2, NOD1, SCRN1, SETBP1, NDUFB7, ANO6, SLC32A1, CLTC, SLC3A1, GADL1, KRTAP20-1, TAF9B, PET117,
MTHFD1, HPCAL1, ACKR2, ARPP21, MKKS, MPHOSPH6, TLK1, ALG11, B4GALNT1, MAPK7, ZNF860, TRIM17, LINC02906, DAPK2, TNP2, FYCO1, MAP2, MOSPD3, WDFY3, ATF7, RPP25, MUCL3, EPHX2, STARD3, OR2B3,
PCDHGB2, PDCL3, CACNB3, OR10T2, NOP10, MYBL1, MANSC4, TRIM58, SART1, DIRAS3, GNAL, ZNF624, ARHGAP25, C9orf85, LGALS9, KRT40, ALDH9A1, XAGE5, HMCES, GRIA2, NRM, DDX4, MMRN2, CDIN1, HM13,
FAM107A, MRPS10, H2AC16, TRIM26, ZNF268, IPO11, PCMTD2, C14orf180, CELA2B, BMPR1B, SLC1A5, OR2V2, EXOSC3, ADPRM, CD63, DST, TOP2B, NEK4, CYB5A, DEFB113, NANS, GPBP1, TLR10, MAP1LC3B, ITGA3,
ZG16, PSMD10, ZNF766, TWIST2, ASB8, TCEAL7, SULT1A2, CHRNA5, GRB7, CYP3A43, METTL2A, DEFB134, FGR, ENG, TTC23L, BTBD8, FIRRM, NFIB, FOXD1, EXOC6, SHROOM3, PRKAG3, ZGPAT, PERM1, AHSG,
MARCHF2, SNX15, PHACTR3, SMARCA4, OGFOD2, ZNF765, ATP6V0C, NFXL1, AVPR1A, ARHGAP32, CRBN, PTGES3L-AARSD1, THAP11, ZNF282, ZNF605, FAM209B, KCNJ11, PLPPR3, NUDT14, KCND2, FNDC8, HMOX1, MYL11, CARF, ARHGAP9,
CTBP2, DYDC1, CALD1, SF3B6, MED24, CENPL, RBFOX3, PLEKHG5, SMCO2, RNF138, FSCN1, GC, DGUOK, STMND1, CORO1B, PLEKHA8, TTLL6, TVP23C, GLYATL3, KPNA6, PTP4A2, EGFLAM, THRB, CTSA, LMNB1,
AP3S2, DDX19A, GIMD1, STX6, ASCL4, ECT2, OR4N2, ANGPTL5, AK4, CHKB, ZDHHC20, ZNF134, CDA, AP5S1, C1orf105, CRHR1, SUSD6, CA7, CDHR1, ESCO1, ALX3, PLPP2, CDC14B, ADAP1, LRRC28,
RAB20, VPS39, N4BP2, SLC5A11, C16orf90, MMACHC, ANXA9, DEFB118, VSIG4, SMIM10, CFLAR, CDYL, PSG9, TNFAIP8, LRRFIP2, CDK11A, NCMAP, PPP1R12A, THOC2, PNPT1, TMEM225, LILRA1, ARSI, SLC30A3, WNT1,
RPL14, AMBP, OR51F1, ERP27, PDLIM4, KCNQ1, SLC71A1, NOL11, FNBP1L, KRT6C, MAD2L2, PCCA, ODAD1, EPHB1, MDGA2, SGSM2, FRMD6, MNMIP1, BMPR1A, CYP7B1, KIF1A, ST20, UGT1A1, MYO19, DEPDC1B,
S1PR3, HAS2, FKRP, HSF2BP, BMP6, WBP1L, NEMP1, KIAA1217, S100A12, NEDD4L, SNX17, CACNA1G, SLC39A1, BRF2, RIOX2, GYG2, ST6GALNAC6, PORCN, B4GALT7, PRR14L, FAIM, PLCB4, TMEM107, HACE1, ENTPD6,
PI4K2A, NBR1, LEPROT, TIGD5, PNPLA8, ACVRL1, WDR59, SAMD5, C1QTNF7, RAB35, MIA2, LMNA, CMTM3, SEC14L3, SLC23A3, SYNPR, LRRD1, RNF144B, DNAI2, LRCH4, PTK7, RBM43, TM9SF3, DHRS4L2, USP43,
CNFN, MARF1, KRTAP10-8, ACP3, FRMD8, LRRN4CL, DNMT3A, TBC1D13, GRK3, STAT6, URGCP, PALB2, OTUD6A, CRMP1, ZNF622, GBE1, SPTBN4, MTCL2, ARAP1, ALOX15, WWOX, S100Z, DPYSL5, GAL3ST1, HECTD3,
TSLIG3C, UBE2T, SLC35D4, HOXC9, EEF2K, ZMYND8, CAMK2B, CDK13, MAS1L, FLCN, PHF1, IFT80, SLC31A2, GNRHR, RFX6, SACK1A, TTC39C, MME, PLS1, TASOR2, DDX21, LSM12, WBP11, SLC25A12, SYT4,
RINT1, LAT2, ETV2, C2orf69, TBL2, DECR2, NDUFS8, G6PC1, IL18BP, TIPE1, FOXD4L6, TGFBR3L, DUSP2, CMTM7, USP21, NSD2, DCLK1, SLC39A2, DNAJC28, HSP90B1, NTRK1, STPG4, SCOC, MGAT5, ADAD1,
STRN, OTOR, SMAP2, SEMA5A, MTARC1, POU3F2, PCNP, TTF2, CEP250, TTC33, CARNS1, MSR1, SLITRK1, PPT1, RPL18, PPP1R1A, CCDC78, ZNF398, TMEM235, KDM6A, ARMCX5, HBEGF, LGI2, GNPTAB, NYAP1,
RETNLB, C22orf39, DRG1, CCDC92, CCNO, TERF1, ZNF45, PHF21B, TOMM22, RAB9B, NSD1, OTUD3, RNF145, GFRA2, UBA7, CD109, ALDH4A1, APOBEC3B, TSKU, VCF1, TEX101, INSM1, IRX2-DT, S100A7A, CELF4,
PRSS27, PTRH1, BBS9, HMMR, CELF6, TRUB1, TEX30, PLEC, ZMIZ2, KCNJ15, ELMOD3, RTTN, ZNF782, SQOR, SPAG4, PRDM1, GPR150, SH2B3, 9142, FRMPD4, ATP6V0B, AURKAIP1, EGLN2, P2RY12, CCDC150,
ABHD18, CIMAP3, FGF6, BAP1, TMEM151B, OR51D1, STXBP5, PRDM11, PTPRCAP, ZNF678, MYH15, STARD9, BNIPL, TSLIG2, ATG3, FOXN3, CSPP1, INTS7, LAD1, RHOG, CRYZ, MTA1, CKAP4, SHPK, ZNF70,
HLCS, IZUMO2, NR3C1, ART3, LUC7L2, HPS5, CCDC102B, ATAD1, PFN3, TEX264, RAN, GATAD2B, ARID2, B3GALNT2, FMN2, PDC, HSPA9, DDAH1, ERMARD, POU3F4, RPS8, STX17, RAD23B, ARHGEF25, SLC28A2,
SSH1, TFEB, CTSZ, E2F5, PI15, RXFP1, RUNX1T1, ATP5PB, TIGD4, NUP93, GALK1, GPANK1, JUN, NEDD4, SEPTIN4, SPOPL, TSPAN4, FXYD1, ZBTB49, ODAD2, GLUD1, CFHR3, ACKR4, HAPLN2, RAB1A,
RAB21, HDDC3, PRKACA, OVCH1, DLST, SEC11A, ATG2B, KCNG4, POLR2G, BTN3A2, LTN1, DNAJC24, BANF2, BCAP31, LRRC30, ICAM4, TRIM61, H2BC11, DNPEP, CLEC4A, GRIN3B, COPS5, ZNF280B, TPH1, ACOT1,
GNGT2, ALLC, ATP2B2, DEFB132, LARP1B, PTP4A1, EIF5A2, CD244, NCSTN, EDEM1, ZNF662, KDF1, COX10, TCEAL9, PEX14, CD5L, PTK2, LHX6, MED1, ANKK1, CPB2, RFESD, PCGF5, ELSPBP1, FAM32A,
LIN28B, MAD2L1BP, TREML2, BAAT, TMEM165, MAOA, DHRS1, TCF7L1, ENTPD1, CLU, MIDEAS, S100A10, PPP2R2C, CLDN20, SLC2A11, PAK5, YWHAZ, TFAP2A, LAMA5, TLL2, TGFB1I1, FLT4, HIF1A, ARF5, KIF4A,
OR52B2, FAM241B, SRPX2, HOMEZ, CMIP, MMP26, MCM5, ANKRD35, HEPH, PES1, ADGRE5, CCDC127, SPNS1, PRSS8, DCAF12L1, DTHD1, MMP25, BHLHA15, A2M, TTI1, SOWAHC, FOXJ1, CFAP70, SYT2, MYL1,
DPYD, ANKRD52, PIWIL3, KIAA2013, IL13RA2, RIN3, HDDC2, TRAF3, WDR46, RBBP8, SLAIN2, OR4F6, CNOT3, VARS2, FAM219B, RTEL1, LYPD1, ZFP37, PMM2, KRT15, PCSK4, OR4C46, LINC02897, PPP1R7, PARP3,
FSHR, CCDC14, CRY2, CHML, PKN2, LRRN1, ATRN, GOLGA1, BECN2, FBL, PHF11, RCOR3, GCSAML, RHOC, CDS2, DCDC1, ZFAT, PDE12, SLCO1A2, NBL1, APOBR, THOC7, YLPM1, SF3B1, SLC35B2,
TLE5, ZSCAN16, PCYOX1L, KRTAP4-2, RNF40, PDGFC, PLAG1, KRT20, C21orf58, KLHL21, SUMO4, LMO7, MBD2, GRIA4, PLEKHF2, IGFL3, MYADM, IKBKG, RFC2, PLK3, SMG1, NCAPH, ATP12A, COX6B2, FEV,
CEP112, GPR141, COMMD6, BLOC1S1, PTPN9, ARHGAP45, MMS19, ALDH3B1, DDR1, RACK1, RSL1D1, WEE1, USP7, PDE4B, SULT1C3, GJB3, HLX, SLC2A12, ABCB5, OR52N1, KLK8, VPS41, DAP, PFKM, PCK1,
TP53I11, ZCCHC9, CETP, CBARP, CEP104, STIM2, THPO, ALDH3A1, RBM41, CFL2, MICALL2, ENPP2, ZNF688, PLEKHA7, PRKACG, H2AC11, CORO1C, PKNOX1, HARS1, BACH2, COMP, MT1HL1, EPB41L1, IL7, KLRF1,
TVP23A, MOCS2, AMPD2, OR10X1, PCBP2, KIFC2, TGIF1, TMSB15A, LGI3, OLIG3, ASB2, ZIC4, GPRASP1, ZBTB38, MOV10, ZFC3H1, DHX38, SLAMF6, GKN1, PCDHB9, FCRL1, SYNE3, NADK2, DDB1, GAREM1,
ATIC, CDK2AP1, KERA, EIF3M, TLNRD1, ARHGAP12, C8orf74, RPL10L, RNASE12, CFAP68, HEG1, CREB5, TRPC6, ZBBX, KAZN, OSBP2, RAPGEF6, OR6C75, BEST3, DMD, LMF2, CFAP206, RFX3, SPRED1, GSDMD,
DNAAF10, SELP, COPG1, TNNI2, PIGB, ASPHD1, SULT1A1, RABGAP1L, USP30, TJP1, CYP2F1, BOLL, TAAR8, NUDT6, KIAA0825, RCSD1, CLDN8, EXTL3, CHAF1B, PLA1A, PNOC, TRAPPC5, IGF1, AFF1, DOCK9,
BCL2A1, THAP12, LEKR1, HVCN1, UXT, HPRT1, SEC16A, CCM2, SDC1, MED23, MTSS2, SCGB1C2, GDNF, MYH7, TMEM229A, SPINK1, SUPT20HL1, CCDC117, ZNF414, AMPD3, KNSTRN, TMEM168, OPRM1, MRFAP1L1, VXN,
COA1, MRFAP1, APAF1, MSX2, KCNMB4, PSD3, HCCS, ZNF568, TFPI2, CST8, C10orf62, CCDC12, SETD1B, JADE1, RCN2, RHPN1, TMPRSS3, NXT1, ITGBL1, LRP3, RTL6, PDCD1LG2, EIF4EBP1, HAO1, ARRDC2,
TNS3, RPL27, MPST, GNG4, TMCO4, SCMH1, SEPHS1, CECR2, C7orf33, DDX41, DAZ2, FST, PGM2, ASIC3, HAND1, EID2B, LIPT2, ARHGEF15, ORC1, ARHGEF38, NKX2-4, RNPS1, MB, AGPAT2, TMEM126B,
TJP3, CR1L, LDLRAD4, UBE2H, CFAP73, CLDN6, NAA16, MTFR1, TASL, MAMDC4, GBP4, RPH3AL-AS1, ZNF214, SDHB, SOCS6, SLC66A1, AP2A1, SPATA33, KANK1, RNF130, SLC45A3, DDHD2, PAPOLG, TMEM41A, CCSER1,
USP31, INTS3, VEGFC, ZNF302, LYG2, KAT8, MPPE1, ABHD10, ROMO1, ANO4, SLC71A2, MGP, RAP2C, KLHL7, ERP29, HELZ2, EFCAB5, SETDB1, LYZL6, SELE, CD9, MAPK8IP1, ST6GALNAC3, GCLC, FAM217B,
SIRT2, BMAL2, MRPL18, OR6B2, TF, GCNT1, CD177, RNH1, DNAJB1, PNPLA6, ATP5F1A, FAM124A, PXT1, FABP3, SMC5, SLC12A8, TMEM178B, ISOC1, CELSR2, LACTB2, C19orf18, NUFIP1, SP100, SLC22A16, RPS17,
DSE, NEK10, AAMDC, ZNF99, BPIFA1, CNOT8, USP39, SOX9, CISD1, FREM3, ZNF451, EMC10, LRP1, REXO1, HNMT, PDGFRL, DACT2, SNX14, DDX59, PDGFB, ZNF776, SAMD4A, DLGAP2, CHRNA7, DVL3,
GRM7, KCNC1, SIRPB2, C3AR1, CNTN2, POMT1, UGGT1, TLE1, LRRC63, F10, RASGRP2, CYP21A2, DLG2, DBF4B, IL11RA, MYBPC2, BCAR1, MAK, SPIRE2, SORD, YEATS4, RASGEF1A, MLC1, CAND2, NDUFA10,
COL26A1, ROGDI, MAP3K15, MPZL1, TFIP11, PEG10, LAYN, KLHDC9, MACF1, C2orf76, RSRC1, LRCOL1, SLC30A2, ATPAF1, GPC3, SVOPL, ZNF106, VWC2L, EP300, RELA, NRROS, FOXC1, SURF6, STYXL2, CCK,
MRS2, P2RY11, DNM2, CD59, ATL1, CCDC74B, IPO13, ADCY1, ARG1, USE1, TRAIP, PABIR3, C5orf22, YEATS2, ATP6V1G2, RAB39B, UBE2F, HPGDS, MORC3, NOXO1, TCAF1, OLA1, DTX2, TBX10, IL34,
BCAN, ZNF445, CCL19, SHISA7, USF1, UFM1, ADAMTSL1, CHST4, ARHGAP11A, CAPN3, SAT2, ARSB, UBL5, HTATIP2, YY1, PHC2, MTF1, RARA, LYG1, HLA-DQB1, RLF, SLC5A9, M1AP, MTHFR, ZSWIM9,
RGS7BP, EVX1, FOXS1, DDX19B, IL32, SDCBP2, GNG2, AEBP2, RPS20, KCNE4, SMR3B, RAB12, PBXIP1, NPC1L1, CCDC62, ZNF211, ZFYVE19, TEX15, FAM174A, SDSL, DSCC1, LMO2, APOL5, KANSL2, CRABP2,
KDELR2, PCDHB12, RFC5, ARHGAP20, SLC6A20, DDI2, QTMAN, TMEM139, CLECL1, ATP13A3, PRDM12, PDIK1L, ABCG2, MLN, MFN1, TSC2, ZNF546, RASSF7, LYPLA1, USP25, FCF1, LRRC3, DEGS2, TMEM141, KIAA0586,
GOLM1, S100A7P3, CD86, SEMA3C, PPP1R12C, PDCL, PRKAG2, MAT1A, FAM174C, MPP7, PCDHAC1, CENPH, LRRTM4, FBXO48, PRSS12, SEC14L4, G0S2, P2RX2, CCR5, SMDT1, ANKDD1B, IGFN1, SYNJ1, REL, DUSP1,
MCF2L, KCNN3, CPNE5, SPMIP6, NUDT3, INTS1, ATP6V1H, MLH3, CHD3, STMN1, ATF7IP, CLDN17, PLIN5, SPMIP2, ANAPC16, MAGEA11, FCHO1, IER2, SLC45A4, DYNC1I2, CINP, AGAP9, MAX, ANAPC15, RBM38,
PTAFR, TTC21A, TCIRG1, PARP9, RHBDF2, BCAR3, MATN2, BUD31, MADD, MLLT6, FARSA, BTG3, CDC5L, ATP1A3, ECHDC1, ACTN3, PPP6R3, LINC02860, CT55, IQCF1, BPTF, SMTN, ATP5IF1, ZNF324, KLF2,
MTNR1B, NOS1AP, IFNA17, ENTHD1, ZBTB42, AMOTL1, CFHR4, PRF1, TNFSF15, CHM, STAT3, SUCO, DAPK1, DBI, KYNU, ATP8B2, LGSN, SMOX, HEMGN, GADD45G, KLHL33, RGS13, PDS5A, MERTK, MS4A13,
KLHL13, GPR26, TP53TG5, PCGF2, BAIAP3, TM4SF4, C3orf62, USP2, KRTCAP3, WDR12, GRHPR, DHDH, CBLN4, UBE4A, GRM1, LBHD1, ZSCAN2, MORC4, DHDDS, CKS1B, SMAD2, ARF6, TMEM108, SLC19A3, RFXANK,
WFDC2, ELAVL1, PRKG1, ARPC3, MSANTD3, APBA3, ADH1C, AASDHPPT, IGDCC3, CASP12, GALNT5, GPR39, CCKBR, SCAF11, GJB6, SYNJ2BP, RAD1, CD99, PGAM2, PGBD5, RCN3, MMP9, TMEM167B, GLDC, FAM20C,
SLC5A7, LINGO2, MBP, PRPSAP2, PRDX4, NBAS, RABL6, ADAM2, KCTD5, TBX1, AMER3, S100A13, CMSS1, VPS25, WFIKKN1, SAE1, NDFIP2, SLC38A4, JDP2, CEP164, POSTN, SLC24A4, LRRC43, TRAPPC3L, PHACTR4,
WSCD2, MYCBPAP, ZBTB39, PPM1F, SLC67A1-AS, ZNF511, NFATC3, ZNF233, SPRED2, TBCCD1, SPATA3, SLCO4A1, SMARCD1, RPS11, HCRTR2
